# CRCGN015_MCF10A_48H:D02

Organism: Homo sapiens
Source: Harmonizome dataset Carcinogenome Chemical Perturbation Carcinogenicity Signatures
Set type: small molecule perturbation
Association: gene-small molecule perturbation associations by differential expression of gene following small molecule perturbation
Measurement: gene expression by L1000 assay

serotonin 33.33 um perturbation at 48 h in MCF10A (Carcinogenome)

Increased expression (48):
MINDY1, SSBP2, CNPY3, ABL1, STAP2, ILK, CCDC92, SNAP25, MYLK, SV2B, PANK2, MAP2K5, E2F2, P4HTM, DEFB126, MAFB, ABCD3, LILRA5, GNG3, SPINT4, EPHB6, PACSIN3, GFRA3, NUP42, TPSD1,
TSGA10, RBFOX1, GABRB2, ATL2, LIMD2, KLK5, ZNF835, CASP2, GRHL2, TXNIP, ZNF528, PCSK2, TMOD1, TMEM143, ZNF253, KCNE1, MCHR1, IGHMBP2, RPL10L, NRGN, AGL, SRBD1, PPCDC

Decreased expression (24):
NPDC1, MSMO1, ALDH7A1, COG7, PLS1, VDAC1, DHRS7, PLK2, TM9SF3, CSRP2, NFIL3, RNF130, PCCB, CARM1, CCDC86, COG2, SOAT2, ANXA3, ATP5F1B, CDK4, TMEM109, CST7, CTSC, DOLPP1
